CPC004 HEPG2 6H-BRD-A68930007 (ouabain)-10.0
Homo sapiens, Enrichr library LINCS L1000 Chem Pert

Set type: genes differentially expressed after treatment with a drug or compound
Resource: https://clue.io/

Up-regulated or higher (95):
- ACO2 (aconitase 2)
- ADAM11 (ADAM metallopeptidase domain 11)
- ADAMTS8 (ADAM metallopeptidase with thrombospondin type 1 motif 8)
- ADRA2A (adrenoceptor alpha 2A)
- AKR1B1 (aldo-keto reductase family 1 member B)
- ALX3 (ALX homeobox 3)
- ANXA11 (annexin A11)
- APBB2 (amyloid beta precursor protein binding family B member 2)
- APEH (acylaminoacyl-peptide hydrolase)
- ARHGAP28 (Rho GTPase activating protein 28)
- ARID5B (AT-rich interaction domain 5B)
- ATF7IP (activating transcription factor 7 interacting protein)
- ATP11A (ATPase phospholipid transporting 11A)
- ATP2B3 (ATPase plasma membrane Ca2+ transporting 3)
- ATP5MJ (ATP synthase membrane subunit j)
- BAHCC1 (BAH domain and coiled-coil containing 1)
- BCR (BCR activator of RhoGEF and GTPase)
- BLK (BLK proto-oncogene, Src family tyrosine kinase)
- C11orf71 (chromosome 11 open reading frame 71)
- CA14 (carbonic anhydrase 14)
- CA4 (carbonic anhydrase 4)
- CACNG4 (calcium voltage-gated channel auxiliary subunit gamma 4)
- CACNG5 (calcium voltage-gated channel auxiliary subunit gamma 5)
- CARMIL1 (capping protein regulator and myosin 1 linker 1)
- CASP6 (caspase 6)
- CCDC59 (coiled-coil domain containing 59)
- CD163 (CD163 molecule)
- CD44 (CD44 molecule (IN blood group))
- CDC25B (cell division cycle 25B)
- CDKN1C (cyclin dependent kinase inhibitor 1C)
- CGREF1 (cell growth regulator with EF-hand domain 1)
- CH25H (cholesterol 25-hydroxylase)
- CHD8 (chromodomain helicase DNA binding protein 8)
- CHMP1B (charged multivesicular body protein 1B)
- CLDN7 (claudin 7)
- COX7C (cytochrome c oxidase subunit 7C)
- CPA2 (carboxypeptidase A2)
- CYP51A1 (cytochrome P450 family 51 subfamily A member 1)
- DCT (dopachrome tautomerase)
- DDX28 (DEAD-box helicase 28)
- DDX31 (DEAD-box helicase 31)
- DKK3 (dickkopf Wnt signaling pathway inhibitor 3)
- DPYSL4 (dihydropyrimidinase like 4)
- DRAM1 (DNA damage regulated autophagy modulator 1)
- DTNA (dystrobrevin alpha)
- EED (embryonic ectoderm development)
- EMC7 (ER membrane protein complex subunit 7)
- EPHX2 (epoxide hydrolase 2)
- FAM149B1 (family with sequence similarity 149 member B1)
- FAM234B (family with sequence similarity 234 member B)
- FDFT1 (farnesyl-diphosphate farnesyltransferase 1)
- FGA (fibrinogen alpha chain)
- FGF5 (fibroblast growth factor 5)
- FOXF1 (forkhead box F1)
- GTF2E2 (general transcription factor IIE subunit 2)
- HAVCR1 (hepatitis A virus cellular receptor 1)
- HDAC6 (histone deacetylase 6)
- HNRNPA3 (heterogeneous nuclear ribonucleoprotein A3)
- HNRNPAB (heterogeneous nuclear ribonucleoprotein A/B)
- IKBKB (inhibitor of nuclear factor kappa B kinase subunit beta)
- IKBKE (inhibitor of nuclear factor kappa B kinase subunit epsilon)
- ITGB2 (integrin subunit beta 2)
- JPT2 (Jupiter microtubule associated homolog 2)
- KCNJ1 (potassium inwardly rectifying channel subfamily J member 1)
- KIF5C (kinesin family member 5C)
- LINC01565 (long independently transcribed non-coding RNA 1565)
- LOX (lysyl oxidase)
- MAP3K3 (mitogen-activated protein kinase kinase kinase 3)
- MBNL1 (muscleblind like splicing regulator 1)
- NEUROG3 (neurogenin 3)
- NFX1 (nuclear transcription factor, X-box binding 1)
- NPR2 (natriuretic peptide receptor 2)
- NRF1 (nuclear respiratory factor 1)
- NUSAP1 (nucleolar and spindle associated protein 1)
- ODAD2 (outer dynein arm docking complex subunit 2)
- OTOF (otoferlin)
- PATJ (PATJ crumbs cell polarity complex component)
- PPP1CA (protein phosphatase 1 catalytic subunit alpha)
- PPP2R5B (protein phosphatase 2 regulatory subunit B'beta)
- PPP2R5C (protein phosphatase 2 regulatory subunit B'gamma)
- PRCP (prolylcarboxypeptidase)
- SFI1 (SFI1 centrin binding protein)
- SH3BP5 (SH3 domain binding protein 5)
- SLC30A3 (solute carrier family 30 member 3)
- SMYD3 (SET and MYND domain containing 3)
- TBC1D1 (TBC1 domain family member 1)
- UBQLN2 (ubiquilin 2)
- UTP14A (UTP14A small subunit processome component)
- ZC3H7B (zinc finger CCCH-type containing 7B)
- ZNF148 (zinc finger protein 148)
- ZNF783 (zinc finger protein 783)
- ZWILCH (zwilch kinetochore protein)
- ZWINT (ZW10 interacting kinetochore protein)
- ZXDB (zinc finger X-linked duplicated B)
- ZXDC (ZXD family zinc finger C)

Down-regulated or lower (76):
- BCKDHB (branched chain keto acid dehydrogenase E1 subunit beta)
- FSHB (follicle stimulating hormone subunit beta)
- LHCGR (luteinizing hormone/choriogonadotropin receptor)
- IDH1 (isocitrate dehydrogenase (NADP(+)) 1)
- HFE (homeostatic iron regulator)
- CENPC (centromere protein C)
- CNOT3 (CCR4-NOT transcription complex subunit 3)
- DPM3 (dolichyl-phosphate mannosyltransferase subunit 3, regulatory)
- ASB4 (ankyrin repeat and SOCS box containing 4)
- C3 (complement C3)
- TMCO1 (transmembrane and coiled-coil domains 1)
- ADI1 (acireductone dioxygenase 1)
- PLXNA1 (plexin A1)
- IMPG1 (interphotoreceptor matrix proteoglycan 1)
- CNOT8 (CCR4-NOT transcription complex subunit 8)
- FAM222B (family with sequence similarity 222 member B)
- ICAM3 (intercellular adhesion molecule 3)
- PMP22 (peripheral myelin protein 22)
- NREP (neuronal regeneration related protein)
- MVB12B (multivesicular body subunit 12B)
- MYDGF (myeloid derived growth factor)
- RFC2 (replication factor C subunit 2)
- DVL1 (dishevelled segment polarity protein 1)
- INPP1 (inositol polyphosphate-1-phosphatase)
- KXD1 (KxDL motif containing 1)
- PPIA (peptidylprolyl isomerase A)
- ARFRP1 (ARF related protein 1)
- HSD17B12 (hydroxysteroid 17-beta dehydrogenase 12)
- CPOX (coproporphyrinogen oxidase)
- CDK18 (cyclin dependent kinase 18)
- SLC19A4P (solute carrier family 19 member 4, pseudogene)
- RNPS1 (RNA binding protein with serine rich domain 1)
- ST3GAL6 (ST3 beta-galactoside alpha-2,3-sialyltransferase 6)
- RARB (retinoic acid receptor beta)
- PNLIPRP2 (pancreatic lipase related protein 2 (gene/pseudogene))
- FZR1 (fizzy and cell division cycle 20 related 1)
- ALPK3 (alpha kinase 3)
- IGHM (immunoglobulin heavy constant mu)
- NCR3 (natural cytotoxicity triggering receptor 3)
- BMP8B (bone morphogenetic protein 8b)
- IL17RC (interleukin 17 receptor C)
- KCND3 (potassium voltage-gated channel subfamily D member 3)
- TRPM3 (transient receptor potential cation channel subfamily M member 3)
- DOCK6 (dedicator of cytokinesis 6)
- ABCB9 (ATP binding cassette subfamily B member 9)
- MELK (maternal embryonic leucine zipper kinase)
- PAK6 (p21 (RAC1) activated kinase 6)
- NR2F6 (nuclear receptor subfamily 2 group F member 6)
- CYLD (CYLD lysine 63 deubiquitinase)
- ERC2-IT1 (ERC2 intronic transcript 1)
- EML3 (EMAP like 3)
- ITGB3 (integrin subunit beta 3)
- BSPRY (B-box and SPRY domain containing)
- DCC (DCC netrin 1 receptor)
- CPNE6 (copine 6)
- CREBL2 (cAMP responsive element binding protein like 2)
- ID4 (inhibitor of DNA binding 4)
- IL6ST (interleukin 6 cytokine family signal transducer)
- WASHC4 (WASH complex subunit 4)
- MAP2K2 (mitogen-activated protein kinase kinase 2)
- TADA3 (transcriptional adaptor 3)
- HSPH1 (heat shock protein family H (Hsp110) member 1)
- SLC38A6 (solute carrier family 38 member 6)
- MAGI1 (membrane associated guanylate kinase, WW and PDZ domain containing 1)
- MTMR7 (myotubularin related protein 7)
- RFPL2 (ret finger protein like 2)
- APLNR (apelin receptor)
- NAV2 (neuron navigator 2)
- NPBWR2 (neuropeptides B and W receptor 2)
- ZNF586 (zinc finger protein 586)
- AKR1C3 (aldo-keto reductase family 1 member C3)
- APOE (apolipoprotein E)
- CALCRL (calcitonin receptor like receptor)
- IFT122 (intraflagellar transport 122)
- BCAP29 (B cell receptor associated protein 29)
- PMPCA (peptidase, mitochondrial processing subunit alpha)
